Organism: Homo sapiens
Source: Enrichr library LINCS L1000 Chem Pert
Set type: genes differentially expressed after treatment with a drug or compound
Resource: https://clue.io/

Up-regulated or higher (105):
- GATM (glycine amidinotransferase)
- SLC35A3 (solute carrier family 35 member A3)
- AGR2 (anterior gradient 2, protein disulphide isomerase family member)
- CES1 (carboxylesterase 1)
- FNBP1 (formin binding protein 1)
- FBXW2 (F-box and WD repeat domain containing 2)
- ZKSCAN1 (zinc finger with KRAB and SCAN domains 1)
- TBX3 (T-box transcription factor 3)
- SLC26A3 (solute carrier family 26 member 3)
- N4BP2L2 (NEDD4 binding protein 2 like 2)
- ITM2C (integral membrane protein 2C)
- SEL1L (SEL1L adaptor subunit of SYVN1 ubiquitin ligase)
- EGF (epidermal growth factor)
- MYO6 (myosin VI)
- GFOD1 (Gfo/Idh/MocA-like oxidoreductase domain containing 1)
- AFF1 (ALF transcription elongation factor 1)
- ELAPOR1 (endosome-lysosome associated apoptosis and autophagy regulator 1)
- MATN2 (matrilin 2)
- A2M (alpha-2-macroglobulin)
- PGAP1 (post-GPI attachment to proteins inositol deacylase 1)
- RPL31 (ribosomal protein L31)
- VEGFA (vascular endothelial growth factor A)
- CCDC28A (coiled-coil domain containing 28A)
- RSRP1 (arginine and serine rich protein 1)
- PDCD4 (programmed cell death 4)
- TSPAN6 (tetraspanin 6)
- FAM13A (family with sequence similarity 13 member A)
- IGKV1-5 (immunoglobulin kappa variable 1-5)
- DST (dystonin)
- DKK1 (dickkopf Wnt signaling pathway inhibitor 1)
- AKAP13 (A-kinase anchoring protein 13)
- HMGCS2 (3-hydroxy-3-methylglutaryl-CoA synthase 2)
- ZNF451 (zinc finger protein 451)
- HSPE1 (heat shock protein family E (Hsp10) member 1)
- ERBB4 (erb-b2 receptor tyrosine kinase 4)
- PLAGL1 (PLAG1 like zinc finger 1)
- JARID2 (jumonji and AT-rich interaction domain containing 2)
- CCNG2 (cyclin G2)
- KCNJ2 (potassium inwardly rectifying channel subfamily J member 2)
- TBL1X (transducin beta like 1 X-linked)
- HSPD1 (heat shock protein family D (Hsp60) member 1)
- BEX3 (brain expressed X-linked 3)
- FXR1 (FMR1 autosomal homolog 1)
- CPD (carboxypeptidase D)
- HSPA6 (heat shock protein family A (Hsp70) member 6)
- JMJD6 (jumonji domain containing 6, arginine demethylase and lysine hydroxylase)
- CXCL13 (C-X-C motif chemokine ligand 13)
- BCL6 (BCL6 transcription repressor)
- GOLGB1 (golgin B1)
- IGKV4-1 (immunoglobulin kappa variable 4-1)
- OXTR (oxytocin receptor)
- CAV1 (caveolin 1)
- PTGER4 (prostaglandin E receptor 4)
- TGM2 (transglutaminase 2)
- GRAMD2B (GRAM domain containing 2B)
- C1orf54 (chromosome 1 open reading frame 54)
- RBM39 (RNA binding motif protein 39)
- KIF2C (kinesin family member 2C)
- SLC5A3 (solute carrier family 5 member 3)
- MMUT (methylmalonyl-CoA mutase)
- BAG3 (BAG cochaperone 3)
- NRIP3 (nuclear receptor interacting protein 3)
- CRYZ (crystallin zeta)
- PLCB4 (phospholipase C beta 4)
- MAN2A1 (mannosidase alpha class 2A member 1)
- GPNMB (glycoprotein nmb)
- TFPI (tissue factor pathway inhibitor)
- RARRES1 (retinoic acid receptor responder 1)
- ITPRID2 (ITPR interacting domain containing 2)
- RND3 (Rho family GTPase 3)
- ELF5 (E74 like ETS transcription factor 5)
- QPRT (quinolinate phosphoribosyltransferase)
- PTPN13 (protein tyrosine phosphatase non-receptor type 13)
- LDHB (lactate dehydrogenase B)
- IGLV2-23 (immunoglobulin lambda variable 2-23)
- GUSBP11 (GUSB pseudogene 11)
- SDCBP (syndecan binding protein)
- LRP12 (LDL receptor related protein 12)
- RELN (reelin)
- KCNJ16 (potassium inwardly rectifying channel subfamily J member 16)
- SPAG16 (sperm associated antigen 16)
- TUG1 (taurine up-regulated 1)
- PERP (p53 apoptosis effector related to PMP22)
- HSPA1A (heat shock protein family A (Hsp70) member 1A)
- ARHGAP29 (Rho GTPase activating protein 29)
- SF3B1 (splicing factor 3b subunit 1)
- COL1A2 (collagen type I alpha 2 chain)
- EXPH5 (exophilin 5)
- MAOA (monoamine oxidase A)
- C1orf115 (chromosome 1 open reading frame 115)
- NFAT5 (nuclear factor of activated T cells 5)
- TENT5A (terminal nucleotidyltransferase 5A)
- ADGRL2 (adhesion G protein-coupled receptor L2)
- CLDN8 (claudin 8)
- HSPB8 (heat shock protein family B (small) member 8)
- ZBTB38 (zinc finger and BTB domain containing 38)
- EDN3 (endothelin 3)
- COBL (cordon-bleu WH2 repeat protein)
- EPM2AIP1 (EPM2A interacting protein 1)
- XBP1 (X-box binding protein 1)
- SFRP1 (secreted frizzled related protein 1)
- OLA1 (Obg like ATPase 1)
- RBP1 (retinol binding protein 1)
- HSPA2 (heat shock protein family A (Hsp70) member 2)
- MGLL (monoglyceride lipase)

Down-regulated or lower (78):
ABCC3, AEBP1, ALOX5, AMDHD2, ARPC1B, BST2, CD320, CDC25A, CDKN1A, CHST15, COL10A1, COL11A1, COL1A1, COL5A1, COMP, CORO1A, CSGALNACT1, CYB561, CYP1B1, CYTH1, DNAJA3, EIF4EBP1, EML3, EXT1, EZH2,
GLRX2, GPD1L, GPRC5A, HBB, HHEX, ID1, ID2, ID3, IER3, INHBA, JAG1, KLF2, KLF4, KLF6, KRT7, KRT81, LMCD1, MMD, MMP11, MRPS16, MYBL2, NFKBIA, NNMT, NPY, NRN1,
NXT1, OSBPL10, PAFAH1B3, PFKP, PMEPA1, PNP, POLR3K, PPBP, PPP3CA, PRKCD, PRSS2, PRSS3, PXMP2, PYCR1, RBM34, RHOB, S100A9, SCARB1, SERPINE1, SLC1A1, SNRNP25, SPP1, STUB1, SYNGR3, THBS1,
THBS2, TWF2, ZFP36L2

Gene list: LJP005 SKBR3 24H-geldanamycin-3.33
